Gene set: CPC006 SNUC5 6H-salermide-120.0
Species: Homo sapiens
Database: Enrichr library LINCS L1000 Chem Pert
Set type: genes differentially expressed after treatment with a drug or compound
Resource: https://clue.io/

Up-regulated or higher (111):
- AAK1 (AP2 associated kinase 1)
- ABCA5 (ATP binding cassette subfamily A member 5)
- ADH5 (alcohol dehydrogenase 5 (class III), chi polypeptide)
- AMDHD2 (amidohydrolase domain containing 2)
- AP2S1 (adaptor related protein complex 2 subunit sigma 1)
- APPBP2 (amyloid beta precursor protein binding protein 2)
- AQP1 (aquaporin 1 (Colton blood group))
- ASAH1 (N-acylsphingosine amidohydrolase 1)
- ASAP2 (ArfGAP with SH3 domain, ankyrin repeat and PH domain 2)
- ASAP3 (ArfGAP with SH3 domain, ankyrin repeat and PH domain 3)
- ASPH (aspartate beta-hydroxylase)
- ASRGL1 (asparaginase and isoaspartyl peptidase 1)
- ATG9A (autophagy related 9A)
- ATP2B1 (ATPase plasma membrane Ca2+ transporting 1)
- ATP6V1C1 (ATPase H+ transporting V1 subunit C1)
- BAP1 (BRCA1 associated deubiquitinase 1)
- BTG3 (BTG anti-proliferation factor 3)
- C5 (complement C5)
- C6orf62 (chromosome 6 open reading frame 62)
- CALM1 (calmodulin 1)
- CARMIL1 (capping protein regulator and myosin 1 linker 1)
- CASP6 (caspase 6)
- CCL18 (C-C motif chemokine ligand 18)
- CCL25 (C-C motif chemokine ligand 25)
- CCL5 (C-C motif chemokine ligand 5)
- CCND1 (cyclin D1)
- CCR9 (C-C motif chemokine receptor 9)
- CDHR1 (cadherin related family member 1)
- CELF3 (CUGBP Elav-like family member 3)
- CEP83 (centrosomal protein 83)
- CLINT1 (clathrin interactor 1)
- COG2 (component of oligomeric golgi complex 2)
- COL1A1 (collagen type I alpha 1 chain)
- COPZ2 (coat protein complex I subunit zeta 2)
- COX16 (cytochrome c oxidase assembly factor COX16)
- CRBN (cereblon)
- CREB1 (cAMP responsive element binding protein 1)
- CREB3L1 (cAMP responsive element binding protein 3 like 1)
- CRISP1 (cysteine rich secretory protein 1)
- CROCC (ciliary rootlet coiled-coil, rootletin)
- CTRB2 (chymotrypsinogen B2)
- CYP3A43 (cytochrome P450 family 3 subfamily A member 43)
- DCAF10 (DDB1 and CUL4 associated factor 10)
- DKK3 (dickkopf Wnt signaling pathway inhibitor 3)
- DNTTIP2 (deoxynucleotidyltransferase terminal interacting protein 2)
- DSG2 (desmoglein 2)
- DTNA (dystrobrevin alpha)
- EHD1 (EH domain containing 1)
- EHMT1 (euchromatic histone lysine methyltransferase 1)
- EIF1AX (eukaryotic translation initiation factor 1A X-linked)
- EIF2B3 (eukaryotic translation initiation factor 2B subunit gamma)
- EIF4B (eukaryotic translation initiation factor 4B)
- EMC7 (ER membrane protein complex subunit 7)
- EPHA3 (EPH receptor A3)
- ERLIN1 (ER lipid raft associated 1)
- ESR1 (estrogen receptor 1)
- EZH2 (enhancer of zeste 2 polycomb repressive complex 2 subunit)
- FBXL12 (F-box and leucine rich repeat protein 12)
- FDFT1 (farnesyl-diphosphate farnesyltransferase 1)
- GNA11 (G protein subunit alpha 11)
- GPR65 (G protein-coupled receptor 65)
- GRID2 (glutamate ionotropic receptor delta type subunit 2)
- GUCY1B1 (guanylate cyclase 1 soluble subunit beta 1)
- HAGH (hydroxyacylglutathione hydrolase)
- HAVCR1 (hepatitis A virus cellular receptor 1)
- HCFC2 (host cell factor C2)
- HEMK1 (HemK methyltransferase 1, mitochondrial release factors N(5)-glutamine)
- HHLA1 (HHLA1 neighbor of OC90)
- HSD17B11 (hydroxysteroid 17-beta dehydrogenase 11)
- IL4R (interleukin 4 receptor)
- IPO5 (importin 5)
- JUN (Jun proto-oncogene, AP-1 transcription factor subunit)
- KIF2C (kinesin family member 2C)
- KIF5C (kinesin family member 5C)
- LSM14A (LSM14A mRNA processing body assembly factor)
- MAIP1 (matrix AAA peptidase interacting protein 1)
- MNAT1 (MNAT1 component of CDK activating kinase)
- MVB12B (multivesicular body subunit 12B)
- NAXD (NAD(P)HX dehydratase)
- NMT1 (N-myristoyltransferase 1)
- NOSIP (nitric oxide synthase interacting protein)
- NOTCH1 (notch receptor 1)
- OGT (O-linked N-acetylglucosamine (GlcNAc) transferase)
- PAX8 (paired box 8)
- PHKB (phosphorylase kinase regulatory subunit beta)
- PKP3 (plakophilin 3)
- PLS1 (plastin 1)
- PRKAR1B (protein kinase cAMP-dependent type I regulatory subunit beta)
- RAC2 (Rac family small GTPase 2)
- RAP1GAP (RAP1 GTPase activating protein)
- RARB (retinoic acid receptor beta)
- RBM15B (RNA binding motif protein 15B)
- RFC2 (replication factor C subunit 2)
- RHOV (ras homolog family member V)
- RRP8 (ribosomal RNA processing 8)
- SLC27A3 (solute carrier family 27 member 3)
- SLC35A1 (solute carrier family 35 member A1)
- SMC1A (structural maintenance of chromosomes 1A)
- SNCA (synuclein alpha)
- STX1A (syntaxin 1A)
- SYNGR3 (synaptogyrin 3)
- TRIM13 (tripartite motif containing 13)
- UBQLN2 (ubiquilin 2)
- URI1 (URI1 prefoldin like chaperone)
- UTP14A (UTP14A small subunit processome component)
- VAV3 (vav guanine nucleotide exchange factor 3)
- ZNF768 (zinc finger protein 768)
- ZNF821 (zinc finger protein 821)
- ZNF83 (zinc finger protein 83)
- ZNF862 (zinc finger protein 862)
- ZNF91 (zinc finger protein 91)

Down-regulated or lower (81):
PRR16, CLEC16A, PRAME, E2F1, CLEC1B, KCNK7, WSB1, ITM2B, LGR4, DUSP6, NR2E3, TJP1, ATP8B4, KPNA6, ADAM28, ALG12, FKBP1A, CHD3, EPS15, PVALB, CLEC7A, BCL6, EHD2, IDH3B, ADK,
ITCH, LRTM1, HESX1, PDLIM4, ANAPC5, BCKDHB, PLIN3, MAP2K7, SLC66A2, CD68, INTS9, ACKR4, LMX1B, PFKL, HUNK, CTTN, ARSD, EGLN1, BAD, DDX19A, IL16, CEP104, DSP, DICER1, CDKL3,
BLOC1S1, COCH, ABHD6, COPB2, LOC100508797, HSPA13, KRAS, P2RY2, KIAA0509, OXCT1, ALDOA, HUS1, MPP3, MAP3K12, ALDH9A1, ELK4, PTPN14, KIF18B, PYY, GNAS, POP4, HNF4A, BCAR3, PVR, PATJ,
CCKBR, KIF17, CSNK1A1, TRAF5, TIMM17B, EIF5A
